ciprofloxacin-5299
Homo sapiens, Harmonizome dataset CMAP Signatures of Differentially Expressed Genes for Small Molecules

Set type: small molecule perturbation
Association: gene-small molecule associations by differential expression of gene following small molecule perturbation
Measurement: gene expression by microarray

Increased expression (99):
- ACTN1 (actinin alpha 1)
- ACVR1B (activin A receptor type 1B)
- AKIP1 (A-kinase interacting protein 1)
- ALDH4A1 (aldehyde dehydrogenase 4 family member A1)
- ARHGDIA (Rho GDP dissociation inhibitor alpha)
- ASB1 (ankyrin repeat and SOCS box containing 1)
- ATOSB (atos homolog B)
- AXIN1 (axin 1)
- BAIAP2 (BAR/IMD domain containing adaptor protein 2)
- BCOR (BCL6 corepressor)
- BIN1 (bridging integrator 1)
- CABIN1 (calcineurin binding protein 1)
- CCDC93 (CCC complex scaffolding subunit CCDC93)
- CD44 (CD44 molecule (IN blood group))
- CD82 (CD82 molecule)
- CDYL (chromodomain Y like)
- CLCN7 (Cl-/H+ antiporter 7)
- DNAJB12 (DnaJ heat shock protein family (Hsp40) member B12)
- DPH5 (diphthamide biosynthesis 5)
- DTX2P1-UPK3BP1-PMS2P11 (DTX2P1-UPK3BP1-PMS2P11 readthrough, transcribed pseudogene)
- EML3 (EMAP like 3)
- EPHB3 (EPH receptor B3)
- ERN2 (endoplasmic reticulum to nucleus signaling 2)
- F2R (coagulation factor II thrombin receptor)
- F3 (coagulation factor III, tissue factor)
- FERMT2 (FERM domain containing kindlin 2)
- FKBP10 (FKBP prolyl isomerase 10)
- GGA2 (golgi associated, gamma adaptin ear containing, ARF binding protein 2)
- GIT2 (GIT ArfGAP 2)
- GLYR1 (glyoxylate reductase 1 homolog)
- GREB1 (growth regulating estrogen receptor binding 1)
- H2AX (H2A.X variant histone)
- HLA-J (major histocompatibility complex, class I, J (pseudogene))
- HLCS (holocarboxylase synthetase)
- HPN (hepsin)
- HSF1 (heat shock transcription factor 1)
- HTR1E (5-hydroxytryptamine receptor 1E)
- IFT140 (intraflagellar transport 140)
- IL1R1 (interleukin 1 receptor type 1)
- IP6K1 (inositol hexakisphosphate kinase 1)
- KAT6A (lysine acetyltransferase 6A)
- KDM2A (lysine demethylase 2A)
- KLF9 (KLF transcription factor 9)
- KLK5 (kallikrein related peptidase 5)
- KMT5A (lysine methyltransferase 5A)
- LIN7A (lin-7 cell polarity scaffold A)
- LIN7C (lin-7 cell polarity scaffold C)
- MAPK3 (mitogen-activated protein kinase 3)
- MFAP2 (microfibril associated protein 2)
- MOCS1 (molybdenum cofactor synthesis 1)
- MTA1 (metastasis associated 1)
- MVD (mevalonate diphosphate decarboxylase)
- MXD3 (MAX dimerization protein 3)
- NCAPH2 (non-SMC condensin II complex subunit H2)
- NCKAP1 (NCK associated protein 1)
- NEK3 (NIMA related kinase 3)
- NME5 (NME/NM23 family member 5)
- NMT1 (N-myristoyltransferase 1)
- NOL12 (nucleolar protein 12)
- NR2F1 (nuclear receptor subfamily 2 group F member 1)
- NTRK2 (neurotrophic receptor tyrosine kinase 2)
- NUMA1 (nuclear mitotic apparatus protein 1)
- OSBPL2 (oxysterol binding protein like 2)
- PAIP2B (poly(A) binding protein interacting protein 2B)
- PATZ1 (POZ/BTB and AT hook containing zinc finger 1)
- PCOTH (prostate and testis expressed opposite C1QTNF9B and MIPEP)
- PDCL (phosducin like)
- PDGFA (platelet derived growth factor subunit A)
- PEX11A (peroxisomal biogenesis factor 11 alpha)
- PFDN6 (prefoldin subunit 6)
- PI4K2A (phosphatidylinositol 4-kinase type 2 alpha)
- PIGC (phosphatidylinositol glycan anchor biosynthesis class C)
- RBCK1 (RANBP2-type and C3HC4-type zinc finger containing 1)
- RNF121 (ring finger protein 121)
- RPGR (retinitis pigmentosa GTPase regulator)
- RPH3AL (rabphilin 3A like (without C2 domains))
- RRP12 (ribosomal RNA processing 12 homolog)
- RTN2 (reticulon 2)
- S100A4 (S100 calcium binding protein A4)
- SFRP4 (secreted frizzled related protein 4)
- SLC12A8 (solute carrier family 12 member 8)
- SLC23A2 (solute carrier family 23 member 2)
- SLC27A6 (solute carrier family 27 member 6)
- SPG21 (SPG21 abhydrolase domain containing, maspardin)
- SREBF2 (sterol regulatory element binding transcription factor 2)
- STXBP6 (syntaxin binding protein 6)
- TAPBP (TAP binding protein)
- THOP1 (thimet oligopeptidase 1)
- TLE2 (TLE family member 2, transcriptional corepressor)
- TRIM21 (tripartite motif containing 21)
- TRIM23 (tripartite motif containing 23)
- YLPM1 (YLP motif containing 1)
- ZBTB6 (zinc finger and BTB domain containing 6)
- ZHX3 (zinc fingers and homeoboxes 3)
- ZMYND8 (zinc finger MYND-type containing 8)
- ZNF75D (zinc finger protein 75D)
- ZNF79 (zinc finger protein 79)
- ZNF804A (zinc finger protein 804A)
- ZYX (zyxin)

Decreased expression (98):
BICRA SLC35C1 TMEM131 TESK2 ATG16L1 CIAO3 FBRS CHST10 CHST7 TRIM52 TEDC2 TSPAN1 RIBC2 MANBA PADI2 ZNF768 GABPA ATG4A RASSF1 ZNF184 CDKL3 XRCC1 ITGA5 RGS17 NECAP2
BIK SMPDL3B ABTB2 PHKG2 ARHGEF10L IFI6 RFTN1 GPRASP1 BAGE P3H1 HMGB3P1 NES STAG3 ZNF492 LINS1 BTF3P12 DZANK1 GAB2 PPP1R3C WDR46 YEATS2 XAB2 OSMR MTMR12 LAMA3
CCNT1 SND1-IT1 LMNB1 TSSC4 TUBA3C ISG15 BBC3 DDB1 BPGM ADGRE5 B3GNT2 USP20 SLC46A3 RNF31 C1orf35 TAF15 ZNF14 ERO1A DDIT3 TAF5L TWF2 CLDN15 SQOR ALKBH4 PGP
GOLGA3 H1-3 CCNL2 MTCL1 RIGI RGP1 APOD TMEM184C TSPYL2 LINC00115 LAMB2 LOC730101 PYCR3 SHARPIN TNRC6B ZDHHC11 ZC3H3 MPI GALT TIMP2 GAR1 NUDT13 HMGCL
